# UNG

Organism: Homo sapiens
Source: CM4AI KOLF21J CRISPRi Gene Perturbation Atlas, Harmonizome

Up-regulated genes (181):
NACA, LHX4, UMODL1, CCNB2, HBM, H2BC3, DLK2, CADPS2, C22orf42, FMR1NB, H4C14, HES2, NGB, GPR6, PLA2G2D, TF, PNMA8C, MSL1, GOLT1B, TEX13B, TPTE, LARP1B, ADAMTS9, LRRC55, HS3ST3A1,
GALK1, MOS, THRSP, OR2I1, HTR6, DMRTB1, CLIC2, S100A9, FMOD, PRG4, PAX7, BRPF3, BOLA2, SPATA31H1, ITGA8, UCN2, PCDHB13, TMEM235, CHRM2, SCG2, SPMIP1, HMGB4, C3AR1, RABEP1, GOLGA8N,
SNX13, VSIG8, CCDC154, RGS21, CAPS, S1PR1, PRSS54, KCNN4, PGLYRP2, DGKK, SMIM22, ADAMTSL5, ODAD1, C9orf50, NIPAL4, DDC, YY1AP1, CDHR5, EFCAB3, MYLK2, IZUMO1R, ZNF135, ADIPOQ, SARAF, CSNK2A3,
CPA5, LITAFD, BPIFB1, PTP4A1, CLINT1, TMEM121, INSRR, PDPK1, CCR3, SPRY2, NR1H4, TMEM200C, DMP1, TBX19, KPNA4, GSTT2B, THAP6, ANGPTL8, CATSPER3, RNF222, GNA15, MYOM2, PRDM13, GLYATL1B, LURAP1L,
OR1M1, UNKL, SLX1A, OTOS, CMTM2, MAGEB1, SLC25A31, TTLL13, MUC17, IL1B, HECTD3, OR2A1, ZNF136, MED13, CPA2, RNASE11, ALDH18A1, ZNF408, MBD3L3, SERPINA10, GLP2R, RBM47, FRG1, SMLR1, CFAP61,
SH2D6, TRIM50, HKDC1, HAMP, PBOV1, FIBIN, FPR2, FRG2C, WFDC11, ZNF593OS, PASD1, ELOVL3, AVP, PPBP, PLGLB1, TCAF2, HEATR9, DEFB131B, USP6NL, ARHGAP36, FAM240C, HSF4, P2RY8, CSAG3, SCN9A,
TMEM204, DENND2C, MPIG6B, PDCD2, SPMIP3, NECTIN4, EDRF1, CLDN9, FETUB, SMPX, FAM3C, NCOA4, SFTPB, ALDOB, ANGPTL5, IL4, KCNJ9, STK17A, TIMM17A, LGI1, HRG, OR8D4, CD164, CEACAM16, VXN,
AVPR1B, ESAM, ZMYND10, B3GNT8, VAX2, DBH
